Organism: Homo sapiens
Source: Harmonizome dataset NIBR DRUG-seq U2OS MoA Box Gene Expression Profiles
Set type: drug perturbation
Association: gene-drug perturbation associations by differential expression of gene following drug perturbation
Measurement: gene expression by RNA-seq

Increased expression (5):
- OAZ1 (ornithine decarboxylase antizyme 1)
- MYL6 (myosin light chain 6)
- MDK (midkine)
- PCNA (proliferating cell nuclear antigen)
- TUBB (tubulin beta class I)

Gene list: AC-12-PZ00_0.01uM
Dose=0.01uM (Novartis)
